Gene list: Cloxacillin (sodium)_NCI-H460
Species: Homo sapiens
Database: Harmonizome dataset Tahoe Therapeutics Tahoe 100M Perturbation Atlas
Description: Cloxacillin (sodium) perturbation in NCI-H460 cell line (Tahoe Therapeutics)
Set type: drug perturbation
Association: gene-drug perturbation associations by differential expression of gene following drug perturbation
Measurement: gene expression by RNA-seq

Increased expression (100):
HSP90B1, HERC4, DST, GBE1, MT2A, SLC2A3, GRAMD1B, MAML3, SMOC1, PSD3, PRELID2, HDAC4, AUTS2, PDE10A, INTS6, GPRC5A, IMMP2L, PITPNC1, SMAD2, DENND1A, CTBP2, OXSR1, FLNB, HIVEP2, PTPRM,
ESYT2, CHL1, FMNL2, CTIF, MT1X, LIMCH1, EZR, ABL2, EEF1A1, ZNF638, GLRX, FAM219A, FNIP1, FBXL17, PYGL, ARHGEF10, SAMD4A, PRKCA, EXOC6B, DYNC1H1, CREB3L2, CD55, TMTC2, MAP7, PDIA4,
RASAL2, ADGRD1, ABL1, PDGFA, BMP6, AHNAK, NEDD4L, AKAP13, MYH9, ELL2, ACVR1, PLOD2, ANKRD36, SDK1, PPFIA4, DTNA, AGTPBP1, SEMA3C, PTPRG, GPC5, SPTAN1, PCSK5, RABGEF1, GMDS, TUT7,
MAFK, NBEAL1, DSCAM, AGAP1, GFPT1, ATXN2, SVIL, UHMK1, ARB2A, CYTH1, DIP2C, DISP1, BTBD9, NPAS2, ERRFI1, GALNT2, XYLT1, NCOR2, MACF1, FAM117B, CACNA2D3, ATP9B, KDM4C, ERO1A, CDC42BPA

Decreased expression (100):
FN1, PDE4D, TPT1, COL5A2, HSP90AA1, VIM, NRCAM, ASPH, SEMA3A, PTMA, NALF1, HSP90AB1, SLC7A2, SLC39A8, HSPD1, CYP1B1, SMYD3, NAMPT, NUCKS1, PGK1, TFPI, CD109, CENPF, GAPDH, HLA-B,
RPS24, TOP2A, B2M, PDE3A, ENO1, SLC7A11, RPS8, TXNRD1, IFIT3, HSPA5, SERPINE2, RBMS3, CDH11, RPL37A, TFPI2, SPAG9, GDA, DPP10, PLEKHA5, IFIH1, RPL9, GNAS, ASPM, ZC3HAV1, RPL35A,
SPOCK1, RASSF8, RPS12, SRGN, RPS3, WARS1, FNDC3B, LDHA, RPS27A, STC1, RPL34, PRSS23, TMSB10, CTSC, PABPC1, RPL26, CDH13, BZW1, PTPN12, COL8A1, SCN3A, SERPINB2, KPNB1, TGFBI, OASL,
TPI1, CTSL, ATAD1, PALLD, VDAC1, ATP5F1B, CALM1, RPL11, RPL36A, PRKD3, ANK3, HNRNPU, RGS2, NAP1L1, HLA-A, RPL31, SLC2A13, MKI67, PDIA3, S100A6, IFIT2, HNRNPA2B1, PCBP3, ZEB2, ANXA2
